Gene set: CPC010 HT29 6H-BRD-K92317137-10.0
Species: Homo sapiens
Database: Enrichr library LINCS L1000 Chem Pert
Set type: genes differentially expressed after treatment with a drug or compound
Resource: https://clue.io/

Up-regulated or higher (176):
AASS ABCD3 ABHD6 ACSBG1 ACTG1 ADCY2 ADH5 ADRA2A AHCYL2 AIRIM AK2 AKAP8L AKR1B1 ALDH3A2 AMDHD2 AMT AMZ2 ANKRA2 AP2S1 APOE APPBP2 ARHGAP33 ARHGAP35 ARHGEF3 ARID1A
ARL6IP1 ARRB2 ART1 ASIC2 ASRGL1 ATG4B ATP11A ATP2B3 ATP2C1 AURKA BAP1 BBX BCLAF1 BFSP2 BOP1 BTD C11orf71 C1QA C1QB C5 CACNA1D CACNG4 CACNG5 CCDC25 CCDC59
CCHCR1 CCL25 CCR9 CD44 CD69 CDC27 CDC40 CDC45 CDHR1 CDKN1B CEACAM7 CENPC CEP85 CHD8 CHRNG CILP CNTN1 COL11A2 COPZ2 CPS1 CTBP1 CYLD DCLK1 DICER1 DPT
DR1 DSG2 DUSP5 EDA EDA2R EDEM3 EIF2B3 EML3 EN1 ESR1 ESRRA FAM149B1 FAM168B FBXL6 FDFT1 FKBP2 FN1 FNBP1 FOXC2 GABRB3 GABRR2 GLP2R GPR107 GPR22 GRN
GTF2E2 GULP1 GYG2 HEMK1 HLF HLTF HNF4G HNRNPAB HOMER2 HOXA1 HSP90B1 HSPB1 HSPH1 ICAM3 IGFBP1 IGFBP2 IKBKE IL17RC INTS3 INVS ITGB3 JPT2 KLHL21 KXD1 LAP3
MAP3K7 MELK MNAT1 MPC2 MPIG6B NABP1 NOP16 NOSIP NOTCH1 NPEPL1 NPRL3 NR2F6 OR10H2 PDIA6 PHGDH PLXNA1 PMM2 PNLIPRP2 POLD4 POLG2 PRCP PRKAG2 PTK2B PTPRF RAC2
RARB RBM15B REEP4 REG1CP RETREG2 RFC2 SH3BP5 SMC1A SMYD3 SOX11 ST3GAL6 SUB1 SYK TADA3 TAF4 TAOK1 TBXA2R TCERG1 TLCD3A TRIM13 TWF2 UBE2C UBQLN2 UTP14A VWA7
YJU2

Down-regulated or lower (41):
- MTCL1 (microtubule crosslinking factor 1)
- KAT8 (lysine acetyltransferase 8)
- LPGAT1 (lysophosphatidylglycerol acyltransferase 1)
- KIR3DL1 (killer cell immunoglobulin like receptor, three Ig domains and long cytoplasmic tail 1)
- HAND2 (heart and neural crest derivatives expressed 2)
- SKIC2 (SKI2 subunit of superkiller complex)
- LIMK2 (LIM domain kinase 2)
- TGM2 (transglutaminase 2)
- DBI (diazepam binding inhibitor, acyl-CoA binding protein)
- SNHG20 (small nucleolar RNA host gene 20)
- KRT19P2 (keratin 19 pseudogene 2)
- EGFR (epidermal growth factor receptor)
- DYNLL1 (dynein light chain LC8-type 1)
- GNL3L (G protein nucleolar 3 like)
- DUSP7 (dual specificity phosphatase 7)
- PAH (phenylalanine hydroxylase)
- AIF1 (allograft inflammatory factor 1)
- BDH2 (3-hydroxybutyrate dehydrogenase 2)
- FAF1 (Fas associated factor 1)
- LIPA (lipase A, lysosomal acid type)
- JMJD6 (jumonji domain containing 6, arginine demethylase and lysine hydroxylase)
- COPB2 (coat protein complex I subunit beta 2)
- FCER2 (Fc epsilon receptor II)
- TGM1 (transglutaminase 1)
- ADRA1A (adrenoceptor alpha 1A)
- YRDC (yrdC N6-threonylcarbamoyltransferase domain containing)
- CYP11A1 (cytochrome P450 family 11 subfamily A member 1)
- PSMD10 (proteasome 26S subunit, non-ATPase 10)
- IL16 (interleukin 16)
- CCKBR (cholecystokinin B receptor)
- MVB12B (multivesicular body subunit 12B)
- CORO7 (coronin 7)
- LRPAP1 (LDL receptor related protein associated protein 1)
- IDUA (alpha-L-iduronidase)
- STAT5B (signal transducer and activator of transcription 5B)
- TALDO1 (transaldolase 1)
- PLEKHH3 (pleckstrin homology, MyTH4 and FERM domain containing H3)
- INTS9 (integrator complex subunit 9)
- CASKIN2 (CASK interacting protein 2)
- KIAA0509
- ASAH1 (N-acylsphingosine amidohydrolase 1)
